# CS-2092524

Organism: Homo sapiens
Source: Enrichr library LINCS L1000 Chem Pert Consensus Sigs
Set type: genes differentially expressed after treatment with a drug or compound
Resource: https://maayanlab.cloud/sigcom-lincs/#/Download

Up-regulated or higher (246):
ABCA1 ACADVL ACP6 ACSL1 ACTA1 ACTC1 ADA ADGRA3 ADORA2B AGR2 ALDH1A3 ALDH3A2 APLP1 ARCN1 ARHGEF12 ARL1 ARMCX2 ARPP19 ATP6V1D AUTS2 BAD BCAT2 BCL6 C2CD2 CA12
CALML3 CAMK2N1 CAMKK2 CAPN3 CAPZB CBX1 CCDC86 CD248 CDA CDSN CHI3L1 CHST2 CKB CKM CLDN10 COL4A6 COL5A1 COL5A2 COL6A1 COL6A2 COLEC12 CORO2B COTL1 CP CPM
CREB3L2 CRK CTDSP2 CTSH DCHS1 DDAH1 DDR2 DEFB1 DHRS9 DIO2 DIP2C DPYD EFNB3 EHBP1 EIF1AY EIF4G1 ELAVL1 EML1 ENC1 ENPP2 ENSA FBLN1 FBN2 FBXO11 FCGRT
FKBP10 FOCAD GAB2 GANAB GAS2 GPC3 GPER1 GSTM3 GSTT1 GYS1 HEATR1 HEY1 HILPDA HIP1 HOXA10 HOXB2 HOXB5 HOXB6 HOXC10 HPGD ID1 IDH2 IFITM1 IL1R1 IMPA2
IPO5 ITPKB IVNS1ABP JAM3 KANK1 KCTD14 KDELR1 KDELR3 KDM5D KIF20A KLK11 LAMA4 LAMC1 LGALS3BP LITAF LMNB1 LMO4 LPCAT1 LPL LRIG1 MAGEA12 MAGEA3 MAGEA6 MAN2A1 MBP
MEIS2 METTL9 MEX3D MGLL MICALL1 MME MPHOSPH8 MPPED2 MSX1 MTCL1 MYBPC1 MYL1 NDUFA3 NES NID1 NNAT NRP1 NT5DC2 NUCB1 NXN NYNRIN OSBPL1A OXA1L P2RX4 PACSIN2
PAMR1 PCOLCE PDGFRA PFN2 PLCXD1 PLEKHB1 PLEKHJ1 PLEKHO2 PLIN2 PLIN3 PLOD2 PLSCR3 PMM1 PMM2 PODXL PRDX1 PRDX6 PRKCD PRL PRMT1 PRPF19 PRPF31 PRPS2 PRR5 PUDP
RAB40B RAB4A RBP4 RBPJ RBPMS RCBTB2 REC8 RFC2 RGL1 RGS13 RGS17 RNF167 RPL26 RPS5 RPS6KA3 RSL1D1 RTL8C RTN2 RXRA SCML1 SDC2 SEC24D SELENOP SEMA3A SEMA4A
SERPINB2 SERPINH1 SF3B3 SHROOM2 SIX2 SLC25A6 SLC37A4 SNX11 SNX7 SOBP SPRY1 SPRY2 SRC SRM SRPX2 SSBP2 SSR2 SST STX1A SYNJ2 TBL1X TCTA TFF3 TGFB1 TGFB3
TGFBR3 TMEM158 TMEM258 TNC TNNC1 TNNT1 TNS3 TRAPPC4 TSPAN6 TTN UBE2D1 UBR5 USP34 VDAC1 VPS72 VWA1 WIF1 WWTR1 ZNF586 ZNF665 ZNF83

Down-regulated or lower (245):
VCAM1, CXCL12, TUBB6, APMAP, GALNT7, TM4SF4, TGIF1, DNAJC6, CYCS, DKK3, ELANE, ZFPM2, DENND1B, PTGER4, NNMT, SETD6, MAP7, ADH1B, ANKRD6, DHRS2, PLEKHA5, MYB, KRT81, GOLGA8A, NPY1R,
TIPARP, AEBP1, L1CAM, CLIC4, DDIT4, FZD6, MICAL2, OAT, DUSP5, GPA33, TRIM2, SLCO1B3, CFB, HMOX1, PLCB3, ASXL2, CEMIP, MPO, LYZ, ODC1, OLFM4, PAN2, SLC12A2, PCDH9, COL11A1,
OMD, POU2AF1, ABCA3, BTG1, LTF, MYO6, HHEX, ALOX5, PARP8, TGFA, PLCB4, NUSAP1, PON2, FGFR2, CHST15, ING3, ANXA2, SERPINA3, DHCR24, CSGALNACT1, GREM1, YPEL5, PLN, TSPAN7, TSPAN13,
FABP1, TRIB2, GSDMB, S100A7, IMPA1, SCGB2A2, CDKN1A, HLA-DQA1, SRGN, PLAT, GTPBP8, CD55, ASNS, TMEM255A, SINHCAF, KRT15, PARP12, S100A8, PCLO, KRT5, BIRC3, SUSD4, MAMLD1, RAI2, MSLN,
HLA-DMB, TH, POU4F1, DEFA5, SORD, SLC30A1, STAR, KCNK1, THBS1, SCD, HMGCS2, ALCAM, RNFT2, RAP2A, SLC7A5, BRD2, BCAS2, JCHAIN, LIPG, C7, KRT14, IFI27, TCIM, CYTIP, JUN,
SLC75A1, NCAM1, GP1BB, ADIRF, TUBB2A, RNASE6, TGFBI, TNIK, ZFAND1, CCN1, GGH, DNAJB4, HBB, BUB3, SPINT2, PTPRD, ABLIM1, NFASC, ATF3, PDE4B, CXCL8, AHR, VPS13C, SPOCK1, ADD3,
PRKAR2B, HMGCS1, NT5E, KIF14, NR4A1, RGS5, PRPF40A, PIK3CA, SYBU, FOSB, AQP3, TSNAX, FABP4, TPSAB1, ZDHHC11, QPCT, CCN2, IRS2, YTHDF1, IL32, AKR1B1, KRAS, MLF1, KLF2, SEL1L3,
SERPINB5, BGN, IKZF1, CLDN1, ABCA12, HTATIP2, KRT7, RHOB, PLEKHF2, TXNDC9, ITM2C, KRT6A, CAST, RAB29, FGF13, AREG, COMP, SCN3A, GALNT3, ZBTB20, MAP1LC3B, ANXA1, CSTA, INHBA, LCN2,
SERINC5, CDKN1B, DUSP3, SORBS2, BHLHE41, AGTR1, GRIK2, MAT2A, RUNDC3B, NR2F6, ALDH5A1, ASPN, GATA6, S100P, PTPRCAP, CYFIP2, CCL19, AKR1B10, PSAT1, SSPN, MXI1, SERPINE2, TPD52, KRT19, CCNH,
NTRK2, MMP7, NMU, CDH3, KCNJ16, SLC38A1, ECM2, COL10A1, DLD, PPP3CA, PDK4, TOB1, SNAP91, TPSB2, MSMO1, NR1D2, NR4A2, PTH2R, PRUNE2, DIPK1A
